# Dux4-Induced Dsrna Stabilization Facioscapulohumeral GSE87495 1

Organism: Homo sapiens
Source: Enrichr library RNAseq Automatic GEO Signatures Human
Set type: genes differentially expressed between conditions of a GEO RNA-seq study

Up-regulated or higher (250):
AC079395.1 ACOT11 AKAP17A AL022397.1 ALG13 ALPG ALYREF AQP3 ARC ASMTL ATF3 AVPI1 B3GALNT2P1 BPGM BRD2 BTG1 BUD31 BZW2 C3 CBX4 CCDC12 CCDC148 CCN2 CCNA1 CCNE1
CCNJ CDC20 CDC20P1 CDKN1A CH507-42P11.8 CITED2 CLK1 CNNM4 CPEB4 CTB-25J19.1 CTC-487M23.8 CTH CWC15 DBR1 DCAF13 DDA1 DDX39A DDX5 DENND2C DIO2 DIS3 DLC1 DNTTIP2 DPPA3P2 DUSP12
DUXA EBNA1BP2 EGR1 EIF1 EIF4A3 EIF5A2 ELL2 ELOC ELOF1 EXOSC10 FAM32A FAM90A1 FAM90A28P FAM90A2P FBXO33 FGFR3 FOS FRG2 FRG2B FRG2C FRG2EP GADD45B GTF2F1 H2AZ1 HBEGF
HEXIM1 HNRNPAB HNRNPCL1 HNRNPCL2 HNRNPF ID2 IER3 IFRD1 ILF2 JUN KDM4E KHDC1 KHDC1L KLF10 KLF11 KLF18 KLHL15 KPNA2 LEUTX LGMN MAPRE1 MBD3L2 MBD3L3 MCL1 MED26
MED6 MFN1 MIDN MYC NCOA3 NCOA7 NEFM NFYA NGDN NOP58 NUDT4 NXF1 ODC1 OLA1P3 PABPN1 PAPOLG PIM1 PLEKHO2 PNN PNP PRAMEF1 PRAMEF10 PRAMEF12 PRAMEF14 PRAMEF15
PRAMEF2 PRAMEF20 PRAMEF25 PRAMEF28P PRAMEF5 PRAMEF8 PRAMEF9 PTP4A1 PUF60 RAB11FIP1 RBBP6 RBM19 RCL1 RFK RFPL1 RFPL2 RFPL4A RFPL4AL1 RFPL4B RGS2 RHOB RNF138 RP11-1023L17.2 RP11-124L9.2 RP11-257K9.8
RP11-321E2.13 RP11-432M8.11 RP11-432M8.13 RP11-432M8.17 RP11-432M8.8 RP11-432M8.9 RP11-506B6.7 RP11-554D14.4 RP11-63E5.1 RP11-98J23.1 RP13-177J6.1 RP13-177J6.2 RPF1 RPL7P35 RRP15 RSL1D1 RSRP1 SAMD8 SAP18 SAT1 SBNO1 SERTAD1 SESN2 SF1 SGK1
SIAH1 SIRT1 SLC25A25 SLC25A44 SLC2A3 SLC34A2 SNAI1 SNAI1P1 SNAPC2 SNIP1 SNUPN SOX4 SOX9 SPTY2D1 SRRT SRSF7 SRSF8 SSU72L2 SSU72L4 SSU72L5 SSU72L6 SSU72P6 SYNJ1 TAF4B TBX3
TENT5C TFB2M TFIP11 THBS1 TIPARP TMEM185A TRIM43 TRIM43B TRIM48 TRIM49 TRIM49B TRIM49C TRIM49D1 TRIM49D2 TRIM51 TRIM51BP TRIM53AP TRIM53BP TRIM53CP TRIM64B TUBB2A TUBB4B UBC UBE2C UBE2S
UBTFL5 UNCX UTP6 VCX3B WDR47 YARS2 YPEL5 YRDC YTHDC1 ZFAND5 ZFP28 ZNF214 ZNF217 ZNF280A ZNF296 ZNF574 ZNF622 ZNF667 ZNF92 ZNHIT6 ZSCAN4 ZSCAN5A ZSCAN5B ZSCAN5C ZSCAN5DP

Down-regulated or lower (250):
ABL1, ABR, ACSS1, ADAR, ADCY9, AGTR2, AHDC1, AKT1, ALDH1B1, ALPK3, AMPD2, ANXA11, AP5B1, ARHGAP35, ARHGEF2, ARHGEF40, ARID1B, ARID3A, ASF1B, ATOH8, B4GALT2, BCORL1, BRCA1, BRD3, BRD3OS,
C1orf21, C2CD5, CACNA1H, CBX2, CCDC8, CCM2, CDH4, CERK, CFL2, CHPF2, CHST15, CKAP4, CLIP2, CMTM3, CRAMP1, CRK, CYB561D1, CYBC1, DAB2IP, DAGLA, DAPK1, DARS2, DBN1, DDR2, DENND2A,
DENND4B, DGCR2, DNAJC5, DSN1, DTX3L, DVL3, DYNC2I2, E2F8, EFS, ENOX2, EPHA2, EPHB3, ESPL1, ETV1, FADS1, FAM199X, FAM53B, FANCG, FLOT2, FOXM1, FXYD6, FZR1, GAS1, GBA2, GDF11,
GINS1, GIT1, GLI2, GMPPB, GNA12, GPR162, GPX8, GRK3, GTF2I, GTSE1, HOXA10, HPS6, IMPA2, INF2, INKA2, INPPL1, IRF2BP2, IRF2BPL, KANK2, KDM3B, KHNYN, KIAA1671, KIF24, KLHL23, LHX2,
LIMK2, LOXL1, LRP5, LRP8, LRRTM3, LZTS1, LZTS2, MADD, MAGED4, MAN1C1, MANEAL, MAP3K4, MAP4, MAPK8IP1, MAVS, MBTPS1, MCRS1, MDC1, MEIS1, METAP1D, MICAL1, MIDEAS, MLLT6, MLST8, MPST,
MSC, MTCL2, MTFP1, MTSS2, MUM1, MYO18A, NACC2, NAV1, NCOA5, NCOR2, NCS1, NFKB1, NHSL3, NOTCH3, NR2F6, NSD3, NUCKS1, OSGEPL1, PACSIN3, PAGR1, PAQR4, PCDHGC3, PHF2, PHF21A, PIK3R2,
PIP5K1C, PITX3, PKD1, PKN3, PKNOX2, PKP4, PLOD1, PLXNB2, PLXND1, POGLUT3, PPIL2, PPP1R9B, PPP5C, PROB1, PSKH1, RABL6, RAI1, RALGDS, RARA, RASL10B, RBM15B, RCOR2, REPIN1, RETREG2, RGS3,
RHNO1, RMI2, RNF187, RNF26, RP11-598P20.5, RXRA, SAPCD2, SEMA6C, SEPTIN9, SH3PXD2A, SH3PXD2B, SIX1, SIX4, SLC25A11, SLC25A29, SLC2A4RG, SLC2A6, SLC35E2B, SLC44A2, SLC8A3, SMARCD3, SNN, SNX17, SOS1, SOX12,
ST6GALNAC4, STAT5B, TAB1, TASOR, TBC1D14, TBC1D16, TBC1D2B, TBC1D9B, TCAF1, TCEAL7, TCF19, TFAP4, THAP7, TJAP1, TMEM184B, TMEM250, TMEM9, TNFRSF1A, TNRC18, TNS3, TOR3A, TP53, TRIM2, TRIM62, TRIM65,
TSC22D3, TSHZ1, TTYH3, TULP3, UBL4A, UNK, VAV2, VEZF1, VGLL4, VSTM4, WBP1L, WDR81, WDTC1, XRCC1, ZC3H4, ZDHHC18, ZER1, ZMIZ1, ZMYM3, ZMYM4, ZMYND11, ZNF609, ZNF740, ZNF746, ZNF768

Study: GSE87495
